# MYC (DataSet_01_324)

Organism: Homo sapiens
Source: KnockTF
Method: differential expression after knockdown or knockout of a transcription factor or cofactor; direction is not given

Most changed genes, in the source's order (500):
C16orf54, SPINK9, CSMD3, KRT6B, DSG3, F5, OR2AT4, ADAM30, GLRA4, SIGLEC5, LOC647323, PDZRN4, KLRD1, CRTAM, TNF, ABCB11, ITGAL, CXCR6, LOC401134, CALN1, IGSF21, KRT6C, IGFBP5, CA10, BIRC3,
RORC, CXCL1, SLCO2A1, SNORA48, TMEM232, CRIM1, LCN2, SNORA67, AICDA, SYT5, GJA10, BRDT, CTRL, CCL20, NAALADL1, SMCR5, EDN2, KRT6A, CA12, SNORA62, SNORA30, CLIC3, NCF2, DUSP10, TIE1,
VPREB1, SNORA51, FN1, SNORA38B, CLEC4F, COL11A1, FAP, NECAB1, B3GALT4, NTS, KCNU1, SNORA44, SLC46A3, ZNF683, MC5R, CCDC62, SYCP3, GAPDHS, GBP3, ZFR2, LOC440173, SNORA74A, DAPP1, ART4, CDH12,
SAA1, PXDNL, C1QC, SKINT1L, IQUB, IL20, SMIM43, C1orf116, SUSD2, HAVCR1, SLC47A1, IL6, PIGM, LOC401463, BLNK, CXCL2, LINC02914, MORN5, SNORD114-29, CSF2, SYT16, LY96, IL31, CD52, HK2,
CCDC85A, SPDYE3, GAL, GCHFR, FIBIN, IL1A, MMP24, ATP10A, PAK3, BMP10, FAM24A, PLBD1, ARMH1, DNAJB7, OR10V1, ETS1, CMA1, NR1I2, LINGO3, ARHGAP31, SLC22A16, KLK5, EXOSC5, IFI44, PTPRQ,
IGFBP3, KLB, TJP3, VSTM2L, SNORD69, RS1, NCKAP1L, DUSP2, FBLIM1, MIA, APOL6, TM4SF5, CXCL3, BCL10, WNT10B, LOC100132891, KRTAP1-1, ST8SIA6, IRX6, TERT, CPEB2, ANKS1B, FAM41C, DUSP29, ABCC3,
SNORD86, MBL2, SNORD19, SLC7A2, SLFN14, SPAM1, TM4SF1, TSHR, GJB4, SLC5A1, WNT7A, OPTN, DEPP1, ABLIM2, BTC, TMEM139, CNTFR, PCOLCE2, ZC3H6, GUCA1A, PLSCR4, SPATA18, TNFRSF9, LRG1, CADPS,
PHYHIPL, UGT3A2, ZFP3, APOBEC3G, CD302, TPSAB1, CELA3B, TAF4B, LTBP2, ZNF517, AQP9, RASGRP3, PRSS22, ACSM3, BTG4, RGS18, SH2D1B, THY1, IFIT2, TRAF1, COL4A3, IL2RB, BOP1, SDCBP2, ARHGDIG,
ZCCHC24, SHC2, RPRML, FRS3, ADRA1B, NMRAL2P, CACNG8, CAMK1G, KLRK1, FBN3, MEI1, TRIM29, BHLHA15, EFNB3, CASTOR1, NTN4, CYS1, ZNF718, COL17A1, SLC22A6, PIK3CG, ART3, PRR23A, HAS2, SNORA80B,
SCEL, SNORD91A, KRTAP2-2, C1orf105, CHRDL2, LRRC2, SNORD1A, PSKH1, SNORA57, TRIM43, LOC339529, NOXA1, KLK7, GABRA4, FABP5, TFAP4, LOC388242, SLC2A12, PTX3, RGS16, H6PD, CCL5, UGT2B15, OR6Q1, PECAM1,
EDN1, ENTPD8, RCAN2, LIMS2, LBH, SNORA63, TTYH2, TREML1, GALNT9, GATA3, LINC03040, KRT13, SLA2, LEMD1, TP53INP2, ARHGAP22, SNORA65, AGXT2, B3GAT1, PLA2G5, GSPT2, GPD1L, OR2S2, EGR2, NLRC4,
FOXQ1, CITED4, IFIT3, ARHGEF37, CTF1, PDE3B, SELENBP1, SLC28A2, CD59, CFB, ACSS1, S100Z, ITGB8, SACK1E, LAMC2, ITGAM, PRR21, AKR1C3, OR10H5, SNORD74, METAP1D, SNORA24, NOG, ECM1, FLJ16779,
SPINK14, MYBBP1A, PSMB8, PPARGC1B, ZSWIM4, CCL13, MCOLN2, SLC7A14, CLRN2, TMIE, SNHG28, TP53INP1, RIOK1, SCNN1G, PNMA2, NDST3, H1-1, KLK11, SYNPO, ARHGEF38, PDE7B, CYP46A1, SERPINF1, SCLY, PMP2,
FLG2, CAVIN3, MATN2, PRELP, TSSK1B, CDA, LINC02875, MAP2, ADAMTS10, ZFHX2, FAM133A, TMEM114, FGFBP1, PPL, LINC02716, SULT6B1, GNG2, CACNA2D4, ORAI3, CD22, TNFAIP3, YPEL5, ST6GALNAC2, LRRTM2, TNFRSF6B,
SERPINA1, SMPX, CES1P2, LOC100422737, FABP6, ASB2, PLEKHG7, NOTUM, FAM20A, TSPAN1, CCDC120, TIPE2, GTF2IRD2, CLECL1, RAB32, PLA2G7, F2RL2, IFFO1, CPA4, ATP10D, ABCA6, POU2AF2, LOC728392, AHNAK2, MAB21L4,
KRCC1, SPATA31G1, ANO5, OR4N4, PCDHA6, CDH17, PROM2, LOC100132741, PCDHGB6, FCGR2B, PFAS, HAR1B, LINC02908, PADI4, ABHD8, IL17F, ZNF582, MEF2C, CPB2, HSD17B2, SLCO6A1, LINC03042, PNPLA5, LRGUK, NLE1,
ITGB4, SULT2B1, TMEM229B, DMBT1, BMP6, LCP1, NR0B2, SYT13, SNORD12, INHBA, IRAK2, SLC19A1, CSGALNACT1, DYSF, SPATC1, SCG2, MC2R, ATP6V1B1, NTRK2, PIGZ, POLR3G, TACSTD2, SLC30A8, PTGER1, LAMA3,
IFIH1, SLC29A1, SPOCD1, SNORD91B, TAS2R38, COX7A1, SMTNL2, PTGS2, DGKK, FLRT3, BST2, SNORD19B, ECE2, MATK, TM7SF2, NEURL3, PLAU, GRIK1, NOP16, ZNF135, FOXR1, QNG1, EGR3, SQOR, PLCD4,
CEACAM1, CALML6, LTB, H2AC16, P2RX6P, HSPG2, FABP3, KRTAP4-9, GPHA2, RGR, PRR15L, ANKLE1, CCNG2, AGPAT4, CDH1, IGFBP6, KRT34, SNORA4, SNORD56, BHMT, PADI1, KRT16P2, GCKR, SPINK6, SFXN2,
SATB1, LCP2, NR4A2, NOX5, RASSF10, THSD4, C1QTNF6, SNORD88C, SIGLEC8, BDKRB1, GNG11, CD244, ADAMTS9, IRS2, CLN6, LTC4S, SNORA13, CALB2, CCDC9B, IRF8, DDN, KRTAP21-2, TP63, GLIS3, CHI3L1
